Organism: Homo sapiens
Source: Harmonizome dataset LINCS L1000 CMAP Chemical Perturbation Consensus Signatures
Set type: small molecule perturbation
Association: gene-small molecule associations by differential expression of gene following small molecule perturbation
Measurement: gene expression by L1000 assay

Increased expression (246):
EIF4A3, CDKN1A, YBX1, SERPINA3, ARL8B, GSPT1, BZW2, SBNO1, MAP2K3, ANKHD1, NEU1, MICA, ADIPOR1, RNF10, RBMXL2, LHFPL2, MAGEB2, TKTL1, SLC7A5, PACC1, PRDX1, SIRT7, KLHL11, ARL6IP1, LRRC59,
MAOB, XRCC6, ACSL3, CREG1, RGS2, ST3GAL6, HMOX1, GRN, ATP1B3, HDAC5, MYH15, NOL3, ARF1, SHTN1, ATP6V1A, DNAJB2, ELF1, RUBCNL, NOCT, SERINC1, MACO1, PIGA, USPL1, RFC1, ZBTB10,
PSME4, ZFAND5, ELAVL4, SND1, SPAG9, SEC31A, MS4A3, RUNDC3B, A2M, NPC2, TRIB1, ZNF10, TRPM4, ZXDB, VCPIP1, MAP1LC3B, DNAJA1, ACOT7, KLHL21, GNAI2, HSP90AA1, ATP6V1B2, ZNF165, GFPT1, EPHX2,
TUBB3, GCC1, CUL3, VDAC2, TUFT1, RAPGEF4, CLTCL1, ELANE, PPP1CC, SLC3A2, SDCBP, DNAJB1, GARS1, PABPC3, PSAP, CLK3, MTHFD2L, COPG1, TENM3, MTMR12, FAM53C, AHCTF1, CDK7, TUBB4B, ELL2,
PLOD3, ATP5F1B, RPGR, HLA-B, SLC1A1, CD5L, VAMP3, ATF4, CCDC28A, ATP6V0C, SLC39A14, DAZL, TCP1, NPPA, DIAPH1, CNGA3, TOP1, PDCD4, TUBA1B, KCNE4, IQGAP1, HRK, NT5DC3, HSP90B1, DDX3X,
PNP, ASNS, OSER1, COX6A1, PCYT2, SLC7A1, P4HB, PRSS50, LCP1, JAK1, KLHL18, PLAUR, EPHA5, RNF38, ZNF394, STX3, MPHOSPH10, PLP1, YTHDC1, MARS1, FCER1G, RNASE3, EPX, BTC, ZNF473,
ST13, TENT5A, MFAP3L, COPA, GJC1, GDI2, AARS1, AHSA1, PDIA6, GPATCH3, GDF15, CEMIP2, TCEAL2, SNIP1, MARCKSL1, GPR17, OAZ1, IDI1, ADIPOR2, NOSIP, OGA, GLRX5, TFG, RNASE2, MTMR14,
CDKN2D, SYBU, ATP6V1F, C3orf52, MBNL3, S100A14, ZNF281, AKR1A1, YIPF1, SLC9A1, IK, TENT5C, MICB, EIF4H, SLC25A3, SKIL, EZR, PLEKHM1, RNF103, HJURP, EMC3, SEC14L4, FAR2, H3-3B, UBA1,
TFIP11, RCAN1, SLC22A11, JOSD1, ATP6V0B, CTSA, EIF4EBP2, GNG3, CDK5R2, ELOA, MORF4L2, DDOST, TXNRD1, HECA, TIAM1, YWHAZ, RMND5A, RASGRP3, ELOVL4, SERF2, ODC1, CS, TUBB2A, DNAJC1, MOSPD1,
SEMA3E, PTTG1IP, BAG3, GNAS, TGM3, SMG7-AS1, CCNA1, NTSR1, PAPOLA, ATP6V1C1, ATF3, TBPL1, SERPINI1, SPHK1, TAGLN3, PRPH, HLA-E, NFYA, SKA1, F3, FAU

Decreased expression (254):
ZSWIM1, RNF170, POGLUT2, GCFC2, FAM149B1, PMS1, PLCB2, TRMT13, SLC34A2, IFT38, GALT, CTBP1, DNAJC24, SPAG16, GEMIN6, KYAT1, MPI, TMC6, TFAP4, FADD, SCARA3, STAMBP, TMEM223, HEMK1, LYRM9,
MRE11, REV1, TRAM2, NEMF, SNUPN, COQ9, TIA1, ENTPD1, AASDHPPT, CYBC1, ADCY3, SFTPB, IGF2BP3, MR1, DNAJC17, JRKL, LBR, CRIM1, TRAF5, MCTP2, SMAD6, SFTPA2, C3orf18, UBL4A, FASTK,
MAPK9, CUTC, SLC66A3, ZNF767P, XYLT2, TSEN2, FKTN, BMPR1A, SIK2, BABAM1, TPGS2, IER3IP1, INVS, DELE1, STRA6, NUCKS1, TP53I3, LRRC61, METTL8, CSTPP1, CDK3, RWDD3, GSDME, ATXN8OS, CASP6,
CD248, DMBT1, ERAP1, P2RY6, BTBD2, OR1G1, ABCA3, TIMM9, PSD4, OSGEPL1, CFH, EEF2KMT, PHF20, ATF1, LIMA1, ABI2, SZT2, ZNHIT6, HOXA10, NR2F6, TMEM80, LSM6, WSB1, MTHFSD, TNS2,
ZNF133, RAD51D, NUP43, SLC25A12, SLC12A8, ACTR1B, KDM5D, LRCH3, SUGP2, PAAF1, EN2, CFAP74, PSG1, CTSC, GPR171, GNG10, ULK2, COA4, RUSF1, C1RL, B9D1, IL2RA, LAMA3, PIGL, USE1,
MON2, THG1L, APEX2, UBA7, FSCN1, EXOC2, NLRX1, TMCO6, FZD1, FAM86B1, FAM124B, WDR59, ANXA4, HEATR3, PAX2, BOLA1, TTC31, ZNF76, STX17, FBXW4P1, PON2, UTP14A, CENPB, RFXANK, TBX6,
ERC1, UNKL, ZNF652, IL9R, PAOX, FBN1, CDK10, R3HDM2, COX11, ELK4, NTS, CCKAR, CRTC1, ICAM2, TMEM260, GSS, KATNBL1, DSE, KDM8, ATR, MUS81, CSN2, POLL, TMEM161A, PODNL1,
LRRC40, CST4, SUCLG2, NTHL1, CGA, SLC12A7, NLRP1, EXOSC2, MPG, ZNF500, PCDHGB5, STK25, VAMP4, MRPL16, STAU2, ZWINT, KCNIP2, C11orf21, OR2F1, CAPN10, TNFSF4, ANKRD40, NDE1, SENP3, CAMKK2,
CASP8, MMACHC, MEAK7, HERC3, ARRB1, FRMD8, FAM216A, SEMA3C, C1GALT1C1, APPBP2, ING4, GRAMD4, WDR77, APOA4, TAF6L, TMEM62, APBA3, XPA, LARS2, STAT6, IL15RA, BICC1, ZBTB20, GPR45, MID1,
KRIT1, GTPBP8, DNAJA3, SNAPC5, DPH2, PCID2, APIP, TNFSF10, DPYD, TCTN1, LRRC41, PDLIM1, TEX30, PTGIR, PDE1A, HEMK2, TMEM63A, STRN3, PDE4C, NUP210, ZNF785, RORC, OSGEP, CDC42BPB, TTC23,
INTS9, MTMR2, PKN2, INPP1

Gene list: BRD-K37015376
